# Effective Initiating Self-Renewal Evasion GSE136204 3

Organism: Homo sapiens
Source: Enrichr library RNAseq Automatic GEO Signatures Human
Set type: genes differentially expressed between conditions of a GEO RNA-seq study

Up-regulated or higher (250):
TRAPPC6B LY86 CD101 WBP1L LPXN SDSL OLFML3 HLA-H NOD2 NCF1C OPTN MMP9 CARD19 WIPI1 CALHM2 ACSL1 IL10RA USP53 PPARG GNAS MFAP4 ALOX5AP DAPP1 MAP1LC3B CPEB4
CLEC5A SMIM3 NUCB2 SMPD1 MAFB IFI16 MAML2 SH3PXD2A ANGPT4 HCLS1 USP4 SYNJ2 HNRNPLL RAB13 CYTH4 PRNP SH3BP1 RETN VIM CEACAM21 PACSIN2 TNFAIP3 HERC6 MR1 GYG1
UPB1 CD44 BRPF3 IQSEC2 ZNF530 GSAP MAP4K4 TXNIP TRAF1 HIP1 DCT SLC7A7 TMEM52B SAXO6 P2RX7 ZNF93 EPB41L3 SUCNR1 ZNF280A SERPINA1 PSAP LYZ CYBB ABCA13 C1RL
TLR1 CPNE5 IL31RA IL16 CR1 ITGA6 PAX8 TRIB3 CSF2RA SPATC1 ZNF100 CTD-2319I12.10 PAFAH2 SKIL SERINC1 CDKN1A TRIM38 HEG1 BASP1 BAIAP2 SLC26A11 CD55 PPCDC AC018755.18 CXCR4
NCEH1 IL4I1 UBALD2 EVL ARHGAP25 CENPQ TIMP2 KCNE1 CYLD PRKCSH PARP10 HLA-B RAB31 LOC102723475 NLRC4 ARRDC3 IL1R1 CCL5 MS4A4A EMP1 STXBP2 PTK2B SCAMP5 BIN2 SLIT1
CD22 TGM3 LGALS3 DDAH2 PCDH12 PLEKHA7 CTSH AIG1 ANXA1 RIT1 RHOBTB2 RAB6A FCER1G PSMB9 NCF2 TGFBI FOSL2 NLRP12 VEGFA AARS1 CX3CR1 GRN LAIR1 SIRPB1 HLA-C
SP140L ZBTB4 ZFP36 HCST NIBAN1 HECA OSCAR TAGAP ADGRG5 NEDD9 LILRA5 CTSB RAC2 AHNAK2 HLA-A RALGAPA2 MVP ETS1 TG SGK1 SH3PXD2B SLC67A1-AS ERN1 ACVRL1 AIDA
FGR PML ABHD2 S100A2 RRM2 HIF1A VSIR SAMSN1 POLR3C STIM1 TDRD9 APOL6 FTH1 HIVEP1 APOBEC3G TP53INP2 PAG1 ACADVL CCL2 CD68 ABHD8 ADGRG3 MPP1 EPAS1 APOBR
TP53I11 ROR2 CD82 IRF7 YPEL5 CSF1R DPYS CHD7 MTUS1 PLSCR1 SARAF IFI6 SETBP1 IQGAP3 KLF10 PLIN2 UPP1 PLD3 LAT C1orf162 HK3 DUSP6 SLAMF7 ITGAL OGFRL1
SIGLEC12 HTRA1 MYO5C CEBPB C2 TNNT1 CCPG1 ISG15 CYP1A1 AKNA VDR SKA1 ABTB2 MYO1G ATP6V0D1 ADGRE5 HLA-DRB1 MMP1 GPR34 ZNF160 SMOX KLF4 CD36 CYTH1 TREML2

Down-regulated or lower (250):
AARS2, ABCD1, ACACA, ACOT7, ACSS1, ACTR5, ADAMTS16, ADAMTS9, ADAT2, ADGRA3, AGO1, AHSA1, ANAPC5, ANKLE1, ANKRD13B, ARHGAP8, ARHGEF17, ASIC1, ATP8B3, B3GAT2, B9D1, BCL9, BEND3, BNIP2, C15orf61,
C1orf174, CARM1, CCDC12, CCDC121, CCDC167, CCDC85C, CCT4, CHTOP, CLCN6, CLK2, CYB5D1, CYP2E1, CYP51A1, DENND2D, DENND3, DERL3, DFFB, DHCR7, DHX9, DYRK2, E2F5, EBF3, ECHDC2, EIF4E, EIF4E2,
ELANE, ELP1, ENGASE, ENTR1, ESYT3, F3, FADS2, FAM131A, FAM162A, FAM78A, FASN, FAT2, FBN1, FDFT1, FDPS, FDXACB1, FHIP2A, FKBP4, FLRT2, FLVCR1, G3BP1, GEMIN4, GFI1, GIGYF1, GSE1,
GSTP1, H1-2, H1-4, H2BC13, H2BC9, H3C14, H3C15, H4C5, HNRNPD, HNRNPF, HSPA14, HSPA4, IGF1R, IKZF5, ILF3, IMP3, INSIG1, IRX3, JAG1, JRK, KAT8, KAZN, KBTBD6, KCNN2, KIF20A,
KLHL17, KLHL21, KLHL31, KNOP1, KPNA3, L3MBTL3, LEO1, LIG3, LLNLR-304A6.2, LPCAT1, LSS, MALSU1, MAPKBP1, MARCKS, MAT2A, METAP2, METTL5, MGAT4C, MIS18A, MMP24OS, MORF4L1, MORF4L2, MRPL20, MRPS26, MRPS27,
MT-ND4, MT-ND4L, MTHFR, MVK, MYH3, NAA15, NAA16, NAA25, NAF1, NAPRT, NDC1, NDUFAB1, NEU3, NFE2L3, NFIA, NFS1, NFYA, NOL9, NOM1, NPM1P26, NREP, NRF1, NT5DC3, NUDCD2, NUDT3,
NUFIP1, NUP160, OPN3, P2RY8, PA2G4, PAGE1, PAM, PAXIP1, PET100, PGRMC2, PHF11, PM20D2, PODXL, POFUT3, POLR3G, PPA2, PPAT, PPP3CB, PPRC1, PRRC1, PRTG, PRTN3, PSMC6, PSMD1, PSMD12,
PTMA, PTPRU, PXYLP1, QTMAN, RAB4A, RBM28, RBSN, RDH13, RIOX2, RP5-862P8.2, RSAD1, SATB2, SBNO1, SCAMP1, SCART1, SCD, SCO1, SCRN2, SEC13, SEC24D, SEH1L, SFXN4, SH2B1, SLC27A4, SLC39A10,
SLC39A13, SNRPD2, SOCS2, SOX12, SREBF1, SREBF2, SRI, SRSF1, SRSF3, STIP1, SYT7, TADA1, TARBP1, TARS3, TCERG1, TGS1, THEM6, THOC1, THUMPD2, TKT, TMEM145, TMEM183A, TNFRSF19, TNFRSF1A, TOR1AIP2,
TRIM41, TRMT112, TRPV6, TSC22D1, TTC27, TUFM, TXLNG, TXNDC5, UBE2E3, UBL4A, UQCC3, USP42, USP7, UTP3, VDAC1, VMA21, VPS51, WDR4, WRAP73, XRCC6, ZC3H10, ZC3H12B, ZNF22, ZNF337, ZNF70

Study: GSE136204
